Gene set: CPC006 DV90 6H-BRD-K41859756-10.0
Species: Homo sapiens
Database: Enrichr library LINCS L1000 Chem Pert
Set type: genes differentially expressed after treatment with a drug or compound
Resource: https://clue.io/

Up-regulated or higher (79):
- ACTB (actin beta)
- ADCYAP1 (adenylate cyclase activating polypeptide 1)
- ADH5 (alcohol dehydrogenase 5 (class III), chi polypeptide)
- AKAP8L (A-kinase anchoring protein 8 like)
- ALG12 (ALG12 alpha-1,6-mannosyltransferase)
- ALMS1 (ALMS1 centrosome and basal body associated protein)
- ANXA2P1 (annexin A2 pseudogene 1)
- ANXA2P2 (annexin A2 pseudogene 2)
- APOE (apolipoprotein E)
- ATN1 (atrophin 1)
- BSPRY (B-box and SPRY domain containing)
- CBFA2T2 (CBFA2/RUNX1 partner transcriptional co-repressor 2)
- CBL (Cbl proto-oncogene)
- CCT8 (chaperonin containing TCP1 subunit 8)
- CDC14A (cell division cycle 14A)
- CENPC (centromere protein C)
- CGREF1 (cell growth regulator with EF-hand domain 1)
- CIB2 (calcium and integrin binding family member 2)
- CLEC16A (C-type lectin domain containing 16A)
- CNTN1 (contactin 1)
- COL11A2 (collagen type XI alpha 2 chain)
- CPNE6 (copine 6)
- DDX19A (DEAD-box helicase 19A)
- DGKD (diacylglycerol kinase delta)
- DHFR (dihydrofolate reductase)
- DICER1 (dicer 1, ribonuclease III)
- DIO3 (iodothyronine deiodinase 3)
- DNAJC6 (DnaJ heat shock protein family (Hsp40) member C6)
- DNMT3L (DNA methyltransferase 3 like)
- DVL1 (dishevelled segment polarity protein 1)
- EML3 (EMAP like 3)
- FBXO21 (F-box protein 21)
- FKBP1A (FKBP prolyl isomerase 1A)
- FN1 (fibronectin 1)
- FNBP1 (formin binding protein 1)
- GALR2 (galanin receptor 2)
- GYG1 (glycogenin 1)
- HAX1 (HCLS1 associated protein X-1)
- HEG1 (heart development protein with EGF like domains 1)
- HSP90B1 (heat shock protein 90 beta family member 1)
- HSPH1 (heat shock protein family H (Hsp110) member 1)
- HUS1 (HUS1 checkpoint clamp component)
- INHBE (inhibin subunit beta E)
- ITGA8 (integrin subunit alpha 8)
- ITGB5 (integrin subunit beta 5)
- ITGB6 (integrin subunit beta 6)
- LPCAT4 (lysophosphatidylcholine acyltransferase 4)
- MAN2B1 (mannosidase alpha class 2B member 1)
- MAPKAPK5-AS1 (MAPKAPK5 antisense RNA 1)
- MELK (maternal embryonic leucine zipper kinase)
- MPC2 (mitochondrial pyruvate carrier 2)
- NPAS1 (neuronal PAS domain protein 1)
- NPHS1 (NPHS1 adhesion molecule, nephrin)
- NPY (neuropeptide Y)
- NREP (neuronal regeneration related protein)
- PHGDH (phosphoglycerate dehydrogenase)
- PLEKHH3 (pleckstrin homology, MyTH4 and FERM domain containing H3)
- PLS1 (plastin 1)
- POLG2 (DNA polymerase gamma 2, accessory subunit)
- POU3F2 (POU class 3 homeobox 2)
- POU4F2 (POU class 4 homeobox 2)
- PPFIBP2 (PPFIB scaffold protein 2)
- PPIA (peptidylprolyl isomerase A)
- PPP2R5A (protein phosphatase 2 regulatory subunit B'alpha)
- PRKAG2 (protein kinase AMP-activated non-catalytic subunit gamma 2)
- PTGDR (prostaglandin D2 receptor)
- RETREG2 (reticulophagy regulator family member 2)
- RITA1 (RBPJ interacting and tubulin associated 1)
- RPA2 (replication protein A2)
- RTCB (RNA 2',3'-cyclic phosphate and 5'-OH ligase)
- ST8SIA3 (ST8 alpha-N-acetyl-neuraminide alpha-2,8-sialyltransferase 3)
- STIMATE (STIM activating enhancer)
- STX1A (syntaxin 1A)
- TBC1D1 (TBC1 domain family member 1)
- TMEM39B (transmembrane protein 39B)
- TPM1 (tropomyosin 1)
- UBE3B (ubiquitin protein ligase E3B)
- ZNF274 (zinc finger protein 274)
- ZNF586 (zinc finger protein 586)

Down-regulated or lower (75):
- ABHD2 (abhydrolase domain containing 2, acylglycerol lipase)
- ADCK2 (aarF domain containing kinase 2)
- ADRA1A (adrenoceptor alpha 1A)
- ADRB3 (adrenoceptor beta 3)
- AHNAK (AHNAK nucleoprotein)
- APBA1 (amyloid beta precursor protein binding family A member 1)
- AQP1 (aquaporin 1 (Colton blood group))
- ARHGAP28 (Rho GTPase activating protein 28)
- ARHGAP35 (Rho GTPase activating protein 35)
- ARID4B (AT-rich interaction domain 4B)
- ARID5B (AT-rich interaction domain 5B)
- ARIH1 (ariadne RBR E3 ubiquitin protein ligase 1)
- ARL6IP4 (ARF like GTPase 6 interacting protein 4)
- ASMTL-AS1 (ASMTL antisense RNA 1)
- ASXL2 (ASXL transcriptional regulator 2)
- ATP2A3 (ATPase sarcoplasmic/endoplasmic reticulum Ca2+ transporting 3)
- AZGP1P1 (AZGP1 pseudogene 1)
- BBS4 (Bardet-Biedl syndrome 4)
- BCKDHB (branched chain keto acid dehydrogenase E1 subunit beta)
- BDH2 (3-hydroxybutyrate dehydrogenase 2)
- BMP10 (bone morphogenetic protein 10)
- BZW1 (basic leucine zipper and W2 domains 1)
- C1orf35 (chromosome 1 open reading frame 35)
- CALCB (calcitonin related polypeptide beta)
- CAMK2A (calcium/calmodulin dependent protein kinase II alpha)
- CAMK2B (calcium/calmodulin dependent protein kinase II beta)
- CARMIL1 (capping protein regulator and myosin 1 linker 1)
- CCDC170 (coiled-coil domain containing 170)
- CDK10 (cyclin dependent kinase 10)
- CFAP68 (cilia and flagella associated protein 68)
- CHD3 (chromodomain helicase DNA binding protein 3)
- CLDN15 (claudin 15)
- CPN2 (carboxypeptidase N subunit 2)
- CTRB2 (chymotrypsinogen B2)
- CYP51A1 (cytochrome P450 family 51 subfamily A member 1)
- DSP (desmoplakin)
- EBAG9 (estrogen receptor binding site associated antigen 9)
- EEA1 (early endosome antigen 1)
- ELK4 (ETS transcription factor ELK4)
- EMC7 (ER membrane protein complex subunit 7)
- EPOR (erythropoietin receptor)
- FAM13A (family with sequence similarity 13 member A)
- GABRR2 (gamma-aminobutyric acid type A receptor subunit rho2)
- GATA3 (GATA binding protein 3)
- GDPD5 (glycerophosphodiester phosphodiesterase domain containing 5)
- GNL3L (G protein nucleolar 3 like)
- GNPAT (glyceronephosphate O-acyltransferase)
- HNRNPL (heterogeneous nuclear ribonucleoprotein L)
- HOXA11 (homeobox A11)
- HOXB8 (homeobox B8)
- IL16 (interleukin 16)
- ITGB3 (integrin subunit beta 3)
- L1CAM (L1 cell adhesion molecule)
- LINC01565 (long independently transcribed non-coding RNA 1565)
- LPGAT1 (lysophosphatidylglycerol acyltransferase 1)
- LSM14A (LSM14A mRNA processing body assembly factor)
- MAPKBP1 (mitogen-activated protein kinase binding protein 1)
- MARS1 (methionyl-tRNA synthetase 1)
- MMP1 (matrix metallopeptidase 1)
- MTFR1 (mitochondrial fission regulator 1)
- NR2F6 (nuclear receptor subfamily 2 group F member 6)
- PHKB (phosphorylase kinase regulatory subunit beta)
- PMPCA (peptidase, mitochondrial processing subunit alpha)
- PNLIPRP2 (pancreatic lipase related protein 2 (gene/pseudogene))
- PWP1 (PWP1 homolog, endonuclein)
- RARB (retinoic acid receptor beta)
- ST3GAL6 (ST3 beta-galactoside alpha-2,3-sialyltransferase 6)
- TEX41 (testis expressed 41)
- TIPARP (TCDD inducible poly(ADP-ribose) polymerase)
- TOR1A (torsin family 1 member A)
- WASF3 (WASP family member 3)
- ZSCAN18 (zinc finger and SCAN domain containing 18)
- ZSCAN2 (zinc finger and SCAN domain containing 2)
- ZWILCH (zwilch kinetochore protein)
- ZXDC (ZXD family zinc finger C)
